Imiquimod (hydrochloride)_LS 180
Homo sapiens, Harmonizome dataset Tahoe Therapeutics Tahoe 100M Perturbation Atlas

Imiquimod (hydrochloride) perturbation in LS 180 cell line (Tahoe Therapeutics)

Set type: drug perturbation
Association: gene-drug perturbation associations by differential expression of gene following drug perturbation
Measurement: gene expression by RNA-seq

Increased expression (100):
FAT1, RPL3, EEF2, CEMIP, SPTBN1, WAC, GFPT1, MDM2, EREG, ANKRD11, RNF145, ZFAND3, RBM39, FAM13A, ESRP1, KDM6A, NCKAP1, ZFC3H1, AFDN, PIGR, MYH9, KDM3A, CNOT1, MACF1, HDLBP,
TFG, EWSR1, PPP2R2A, SLC7A11, EEF1A1, RAB3GAP1, MED13L, PPP6R3, MARS1, CD46, LMO7, CTBP2, ANXA11, GRB10, PICALM, PUM2, DSCAM, ZC3H11A, SRRM2, KDM7A, MARCHF6, NUP58, PRELID2, FLNB, MPRIP,
AHNAK, OGT, PUM1, HELZ, DYRK1A, IARS1, WDR43, MYO5B, HSPA8, ITPRID2, H2AC6, FUBP1, SENP6, DHX15, TRIM2, CSNK1A1, AUH, SLC25A36, DERA, EPS8, PLEC, CTNNB1, GSK3B, CCNL1, EIF4B,
ANTXR2, SREBF1, PRAG1, HUWE1, PDZD8, DHFR, IWS1, NBAS, MBNL2, RNF43, MUC6, RPL4, TPM3, STRN3, PARD3, ARHGAP26, COG5, CCNY, VEGFA, STT3B, PACSIN2, YTHDC1, TIAL1, NUMA1, USP9X

Decreased expression (100):
- GAPDH (glyceraldehyde-3-phosphate dehydrogenase)
- TMSB10 (thymosin beta 10)
- PTMA (prothymosin alpha)
- RPS6 (ribosomal protein S6)
- HSP90AA1 (heat shock protein 90 alpha family class A member 1)
- RPLP1 (ribosomal protein lateral stalk subunit P1)
- RPL35A (ribosomal protein L35a)
- RPS8 (ribosomal protein S8)
- RPS19 (ribosomal protein S19)
- HSP90B1 (heat shock protein 90 beta family member 1)
- TPT1 (tumor protein, translationally-controlled 1)
- FTL (ferritin light chain)
- PABPC1 (poly(A) binding protein cytoplasmic 1)
- RPL36 (ribosomal protein L36)
- RPL12 (ribosomal protein L12)
- RPL9 (ribosomal protein L9)
- RPL34 (ribosomal protein L34)
- RPLP2 (ribosomal protein lateral stalk subunit P2)
- S100A6 (S100 calcium binding protein A6)
- RPL37A (ribosomal protein L37a)
- MT2A (metallothionein 2A)
- RPL19 (ribosomal protein L19)
- NPSR1 (neuropeptide S receptor 1)
- ACTG1 (actin gamma 1)
- RPS12 (ribosomal protein S12)
- RPL23 (ribosomal protein L23)
- SLC12A2 (solute carrier family 12 member 2)
- RPL31 (ribosomal protein L31)
- ENO1 (enolase 1)
- RPLP0 (ribosomal protein lateral stalk subunit P0)
- RPS25 (ribosomal protein S25)
- RPL26 (ribosomal protein L26)
- S100A10 (S100 calcium binding protein A10)
- RPS23 (ribosomal protein S23)
- RPS29 (ribosomal protein S29)
- S100A9 (S100 calcium binding protein A9)
- RPS3 (ribosomal protein S3)
- RPL28 (ribosomal protein L28)
- RPL5 (ribosomal protein L5)
- RPS24 (ribosomal protein S24)
- RPL17-C18orf32 (RPL17-C18orf32 readthrough)
- LDHA (lactate dehydrogenase A)
- RPL32 (ribosomal protein L32)
- HSPD1 (heat shock protein family D (Hsp60) member 1)
- NALF1 (NALCN channel auxiliary factor 1)
- EZR (ezrin)
- S100P (S100 calcium binding protein P)
- RPS14 (ribosomal protein S14)
- RPS13 (ribosomal protein S13)
- RPS21 (ribosomal protein S21)
- ATP1B1 (ATPase Na+/K+ transporting subunit beta 1)
- RPS11 (ribosomal protein S11)
- KRT18 (keratin 18)
- EIF1 (eukaryotic translation initiation factor 1)
- LOC102724023 (glutamine amidotransferase class 1 domain containing 3B)
- AGR2 (anterior gradient 2, protein disulphide isomerase family member)
- RPS27 (ribosomal protein S27)
- CALM1 (calmodulin 1)
- RPL11 (ribosomal protein L11)
- ANXA1 (annexin A1)
- RPL7A (ribosomal protein L7a)
- RPL35 (ribosomal protein L35)
- KRT19 (keratin 19)
- RPS16 (ribosomal protein S16)
- PHLDA1 (pleckstrin homology like domain family A member 1)
- RPS27A (ribosomal protein S27a)
- RPS17 (ribosomal protein S17)
- RPL18 (ribosomal protein L18)
- RPS5 (ribosomal protein S5)
- HMGB1 (high mobility group box 1)
- POTEF (POTE ankyrin domain family member F)
- ALCAM (activated leukocyte cell adhesion molecule)
- RPL37 (ribosomal protein L37)
- PFN1 (profilin 1)
- HMGA1 (high mobility group AT-hook 1)
- KTN1 (kinectin 1)
- RPL27A (ribosomal protein L27a)
- UQCRB (ubiquinol-cytochrome c reductase binding protein)
- GSTP1 (glutathione S-transferase pi 1)
- RPS20 (ribosomal protein S20)
- LMNA (lamin A/C)
- PDE4D (phosphodiesterase 4D)
- CADPS (calcium dependent secretion activator)
- EIF5B (eukaryotic translation initiation factor 5B)
- RPL36A (ribosomal protein L36a)
- VDAC1 (voltage dependent anion channel 1)
- RPL7 (ribosomal protein L7)
- TXNIP (thioredoxin interacting protein)
- RPL8 (ribosomal protein L8)
- RBM25 (RNA binding motif protein 25)
- LGALS3 (galectin 3)
- RPS2 (ribosomal protein S2)
- COX4I1 (cytochrome c oxidase subunit 4I1)
- RPL27 (ribosomal protein L27)
- ERC2 (ELKS/RAB6-interacting/CAST family member 2)
- TUBB4B (tubulin beta 4B class IVb)
- CCND1 (cyclin D1)
- SERBP1 (SERPINE1 mRNA binding protein 1)
- EMP1 (epithelial membrane protein 1)
- CENPF (centromere protein F)
